# meticrane-1792

Organism: Homo sapiens
Source: Harmonizome dataset CMAP Signatures of Differentially Expressed Genes for Small Molecules
Set type: small molecule perturbation
Association: gene-small molecule associations by differential expression of gene following small molecule perturbation
Measurement: gene expression by microarray

Increased expression (99):
MID2, ZNF614, PIP5K1A, NR4A2, STXBP6, CCDC186, COBL, EEF2, WDR76, LOC81691, POLQ, TFF2, CYRIB, ERH, DEAF1, COL1A1, TFAP4, DPH5, B4GALNT1, ZNF254, MATR3, ATP10D, UBE2D4, SEL1L, PPP3R1,
RAB35, MSL3, HYMAI, RFX7, RNF126P1, RBKS, PAX9, MAPK7, LRP2, TEX261, NDE1, BBS9, APH1A, LRRFIP1, PEX1, DMAC2L, RSPH14, MDM2, MUC1, ACACB, SMC1A, CCDC85C, SPOCK3, NPFFR1, ESR1,
ZFYVE9, HMGB1, RECQL5, NCKAP1, BCL2L11, ADGRG2, DHODH, PRB1, TAB1, CDV3, UTRN, ARHGAP10, GALK2, NAAA, CTSZ, CD40, PEX26, GFRA1, NGF, NF1, HMOX2, SRRM2, HIVEP3, STK11, SHROOM2,
NKTR, KLK10, ARHGEF28, TMEM63A, MECR, SFTPB, STK17B, RPS9, CYP7B1, TCAF1, TXNRD3, SMG5, RAB27B, CCPG1, AP1S1, ZNF117, CYTH3, EYA4, ERN2, SYDE1, RNF121, HNRNPK, EPS8L1, PRF1

Decreased expression (100):
- DMXL1 (Dmx like 1)
- TICAM1 (TIR domain containing adaptor molecule 1)
- DHRS2 (dehydrogenase/reductase 2)
- METTL2B (methyltransferase 2B, tRNA N3-cytidine)
- LHX6 (LIM homeobox 6)
- CNPY3 (canopy FGF signaling regulator 3)
- DCUN1D2 (defective in cullin neddylation 1 domain containing 2)
- GPHN (gephyrin)
- DMBT1 (deleted in malignant brain tumors 1)
- S100A4 (S100 calcium binding protein A4)
- DAPP1 (dual adaptor of phosphotyrosine and 3-phosphoinositides 1)
- USP32 (ubiquitin specific peptidase 32)
- TRNAU1AP (tRNA selenocysteine 1 associated protein 1)
- GNG11 (G protein subunit gamma 11)
- LGMN (legumain)
- ECHDC1 (ethylmalonyl-CoA decarboxylase 1)
- GLTP (glycolipid transfer protein)
- TTPAL (alpha tocopherol transfer protein like)
- CRIP2 (cysteine rich protein 2)
- NT5E (5'-nucleotidase ecto)
- TOP6BL (TOP6B like initiator of meiotic double strand breaks)
- ASB8 (ankyrin repeat and SOCS box containing 8)
- LYRM2 (LYR motif containing 2)
- ITGA2 (integrin subunit alpha 2)
- APOBEC3B (apolipoprotein B mRNA editing enzyme catalytic subunit 3B)
- TMA16 (translation machinery associated 16 homolog)
- SOAT1 (sterol O-acyltransferase 1)
- SPAG7 (sperm associated antigen 7)
- THOP1 (thimet oligopeptidase 1)
- PTPN4 (protein tyrosine phosphatase non-receptor type 4)
- ATP8B1 (ATPase phospholipid transporting 8B1)
- SIPA1 (signal-induced proliferation-associated 1)
- BOLA1 (bolA family member 1)
- PHKG2 (phosphorylase kinase catalytic subunit gamma 2)
- ME3 (malic enzyme 3)
- BIN3 (bridging integrator 3)
- LTBP3 (latent transforming growth factor beta binding protein 3)
- IL7R (interleukin 7 receptor)
- DIXDC1 (DIX domain containing 1)
- CIAO3 (cytosolic iron-sulfur assembly component 3)
- ADAM15 (ADAM metallopeptidase domain 15)
- PRSS2 (serine protease 2)
- MTHFS (methenyltetrahydrofolate synthetase)
- PPL (periplakin)
- CHPF (chondroitin polymerizing factor)
- METTL8 (methyltransferase 8, tRNA N3-cytidine)
- COG7 (component of oligomeric golgi complex 7)
- MAL (mal, T cell differentiation protein (MAL blood group))
- ZNF787 (zinc finger protein 787)
- ZNF282 (zinc finger protein 282)
- SPAG4 (sperm associated antigen 4)
- NIP7 (nucleolar pre-rRNA processing protein NIP7)
- POLG2 (DNA polymerase gamma 2, accessory subunit)
- TSEN2 (tRNA splicing endonuclease subunit 2)
- EXOC5 (exocyst complex component 5)
- SPATA2L (spermatogenesis associated 2 like)
- UFSP2 (UFM1 specific peptidase 2)
- PIBF1 (progesterone immunomodulatory binding factor 1)
- SUPT3H (SPT3 homolog, SAGA and STAGA complex component)
- SNX16 (sorting nexin 16)
- PTK6 (protein tyrosine kinase 6)
- RAP1GAP2 (RAP1 GTPase activating protein 2)
- APPL1 (adaptor protein, phosphotyrosine interacting with PH domain and leucine zipper 1)
- ZNF134 (zinc finger protein 134)
- SNX10 (sorting nexin 10)
- CEMIP2 (cell migration inducing hyaluronidase 2)
- DEPDC1 (DEP domain containing 1)
- FAIM (Fas apoptotic inhibitory molecule)
- ZDHHC18 (zDHHC palmitoyltransferase 18)
- TOM1L1 (target of myb1 like 1 membrane trafficking protein)
- KLHL26 (kelch like family member 26)
- AP1G2 (adaptor related protein complex 1 subunit gamma 2)
- PILRB (paired immunoglobin like type 2 receptor beta)
- DDX54 (DEAD-box helicase 54)
- NABP2 (nucleic acid binding protein 2)
- POR (cytochrome p450 oxidoreductase)
- FKBP2 (FKBP prolyl isomerase 2)
- FBXW12 (F-box and WD repeat domain containing 12)
- MTERF1 (mitochondrial transcription termination factor 1)
- TMEM184C (transmembrane protein 184C)
- DCBLD2 (discoidin, CUB and LCCL domain containing 2)
- RPS21 (ribosomal protein S21)
- RASSF1 (Ras association domain family member 1)
- KLC2 (kinesin light chain 2)
- CHST10 (carbohydrate sulfotransferase 10)
- BCAS3 (BCAS3 microtubule associated cell migration factor)
- VPS39 (VPS39 subunit of HOPS complex)
- EIF2AK3 (eukaryotic translation initiation factor 2 alpha kinase 3)
- TUBA3D (tubulin alpha 3d)
- TMEM156 (transmembrane protein 156)
- KLF7 (KLF transcription factor 7)
- TMUB2 (transmembrane and ubiquitin like domain containing 2)
- GALNT12 (polypeptide N-acetylgalactosaminyltransferase 12)
- PRRG1 (proline rich and Gla domain 1)
- RNF25 (ring finger protein 25)
- FDXR (ferredoxin reductase)
- HLA-J (major histocompatibility complex, class I, J (pseudogene))
- ZMAT5 (zinc finger matrin-type 5)
- TSNAX (translin associated factor X)
- EFNA4 (ephrin A4)
